Set: Nxnl1 Deficiency mouse GSE13869 sample 1174
Species: Mus musculus
Database: Enrichr library Gene Perturbations from GEO
Study: GSE13869
Set type: genes differentially expressed after knockdown, knockout, mutation or overexpression of the named gene
Resource: http://www.ncbi.nlm.nih.gov/geo/

Up-regulated or higher (268):
1110019B22Rik, 1700007F19Rik, 1700086D15Rik, 2010109K09Rik, 2310026I22Rik, 2310035P21Rik, 2810032G03Rik, 2810408M09RIK, 2900024J01Rik, 2900092D14Rik, 3110080E11Rik, 4833428M15Rik, 4930505M18Rik, 4933438K21Rik, Grp, 5730407M17Rik, 5730412P04Rik, 5730522E02Rik, 5830487J09Rik, 6330407A03Rik, 9130009I01Rik, 9330159M07Rik, 9330171B17Rik, A130004G11Rik, A130010C12Rik,
A230083N12Rik, A530083I20Rik, AA407175, AA407782, Abcc1, Actb, Actg2, Actl6b, Adam12, Ago2, Agtr1a, AI464131, Prg3, Alox15, Ano3, Antxr2, Ap1g2, Arl6ip5, Asb18, Asl, Atp23, Atxn7l2, AU021092, AW987390, B2m,
B930053N05Rik, Bbof1, BC051142, BC068281, Bhlhe23, Blnk, Brinp1, Bst2, Btc, Btla, C030009J22Rik, C030013E06Rik, C030014A21Rik, C030026M15Rik, C130090I23Rik, C1qa, C1qc, C1qtnf3, C4b, C530020B09Rik, C80889, Ca11, Ca6, Cabp5, Hpca,
Cacng3, Caln1, Cbln1, Ccdc160, Ccdc54, Celf5, Celf6, Chtf8, Ciart, Cldn5, Clec5a, Cma2, Col11a1, Col11a2, Col2a1, Col6a1, Creg2, Crxos, Cryaa, Cryab, Cryba1, Cryba2, Crybb2, Crygs, Cstad,
Ctsg, Cyp2c50, D10Ertd638e, D11Ertd80e, D130009B15Rik, Ddx3y, Dhrsx, Dhtkd1, Dnah7a, Dnajb14, Dnajb3, Dok4, Donson, Dph1, E030016H06Rik, E430022K19Rik, Edn2, Egfbp2, Eif2s3y, Elavl3, Ephb6, Etnppl, Fam110a, Fbxw22, Fgf2os,
Fibcd1, Folh1, Frrs1l, Galnt12, Galnt14, Galr2, Gatm, Gbp10, Gbp3, Glb1l3, Gm12108, Gm13889, Gm15527, Gm1976, Gm2136, Gm32819, Gm3916, Gm6277, Gm9484, Gm9779, Gm9856, Got1, Gpatch11, Gpx3, Gzmn,
H2-D1, H2-L, H2-T23, H2-T24, H3c4, Hal, Hao1, Hmx2, Icam4, Ifi27, Ifitm3, Ifitm6, Irf7, Irx1, Kcnk9, Kdm5d, Klhl30, Krt18, Lcn2, Lgals3bp, Lipk, Lmo3, LOC100503146, LOC552911, Lrp4,
Lrrc2, Lrtm1, Ly6c1, Ly86, Macc1, Mamld1, Map1b, Gckr, Ebf3, Matk, Mbd6, Mc1r, Mettl27, Mgl2, Midn, Mkrn2os, Mycs, Neurod6, Nlrc5, Nupr1, Oasl2, Ocln, Or51b6, P2ry12, P3h3,
Pagr1a, Pakap, Pax5, Pax6, Pcolce2, Pitpnm2os1, Pla2g15, Pld3, Plekhj1, Plvap, Prkaa2, Prkag3, Prox1, Prr23a3, Ptprn, Rab3b, Rbm3os, Rcan2, Rdh9, Relb, Rgs5, Rnase2b, Rnase4, Rnf207, Robo4,
S100a6, Samd12, Sec22c, Serpina1c, Serpina3n, Serping1, Slc18a3, Slc1a6, Slc24a4, Slc38a1, Slc47a1, Slc6a1, Slc8a3, Smad6, Smim45, Snhg11, Son, Sox18, Sox30, Spem1, Srgn, Ssbp4, Stambp, Sun5, Tac2,
Tll1, Tm7sf2, Tnfrsf13b, Tnxb, Trpc5, Tubb2a-ps2, Usp18, Uty, Vmn1r187, Vmn2r84, Vsig4, Rad51, Zbtb12, Zfhx2os, Zfp469, Zfp652os, Zfp750, Zwilch

Down-regulated or lower (332):
Robo2, Tcim, Gsx2, Ckmt2, Crygf, Umodl1, Col8a2, Lcn8, Myh1, Kcnj13, Igfbp1, Rhox2a, AA386476, Vgf, Nsmce2, Meak7, Gm13187, Slc26a7, Xiap, Dbi, Slc6a13, Tyrp1, Col19a1, Rbp1, 9630001P10Rik,
Kcna7, Proca1, Gpr83, Stra6, Slc7a10, Fabp12, Homer1, 2310043M15Rik, A930035E12RIK, GM19831, Gata1, Gykl1, Pih1d2, Gm2090, Loxl1, Tgm1, Cltrn, Hibch, Apoh, Prdm9, Pisd-ps1, Odad4, 1110018N20Rik, A930033H14Rik, Gsdmcl2,
Tgm4, Ier2, Insl5, Gm19439, Apol7a, Ttr, Fbln5, Dlx2, Tmem54, Spib, Mb, B230303O12Rik, Fthl17-ps1, Gstm2, Iqcf5, Ermn, 4921539E11Rik, Myl1, H1f8, Med9os, 9530002B09Rik, Nherf1, Prss56, 8030474K03Rik, Prdm1,
Myo3b, Col8a1, Prl8a8, 2410137M14Rik, Kbtbd8, Depdc1b, Tyw3, Myh8, Ccl21a, Perp, Hba-a2, Smim1, Hypk, Lypd4, A630014C17Rik, Foxg1, Smim10l2a, Tfrc, BC100530, Rbis, Wdr31, S100a16, Tmsb15l, Tspan10, Gm7536,
9030622M22Rik, 4932442E05Rik, Mmp1b, Gm9895, Gm6297, Itgb8, Calml4, Glt6d2, BE949265, Rnpc3, Pmel, Rdh5, LOC102635020, Ahr, Fam50b, Smug1, A730034C02, Dmrtb1, Pm20d2, Tub, Clic6, Dleu7, Kcnj12, Lax1, Pde6c,
Rassf10, Shc4, Asb5, Rmi2, D5Ertd159e, Lipc, Ccne2, Timd4, 4930532J02Rik, Tnni2, Ifna5, Esrrb, Apobr, Lysmd3, Cpxm2, Ubd, Myh4, Rpl22l1, Sult1c1, Elovl2, Hbb-b1, Rpl31, Foxi1, Ca12, Trmt13,
Smpx, Ptgds, Gsta2, Ccn1, Xist, Apod, Morn2, Pgc, Pilrb1, Thbs1, Ppa2, Fap, 4931403M11Rik, Bmp4, Tmlhe, Slc39a4, Tex47, D10Ertd533e, Ankrd45, Myh2, Mef2b, Clybl, BB319198, Otor, Gm17748,
H19, Cd209e, Psg23, Pon1, Cd244a, Tmem181a, Nudt12, Bmp2, Zfy2, Smpdl3a, Mylpf, Gm3150, Alg13, D4Ertd264e, D1Ertd86e, Gsta1, Cryga, Slc6a20a, A930005G22Rik, Gm10266, Dusp2, Strip2, Gm2629, Prss27, Scn10a,
Glt28d2, Armh4, Dmxl1, Cldn22, Ppil6, 4933431K23Rik, BB114814, Rpl14, Nxnl1, 2310010J17Rik, Olfml1, Aox3, Efcab7, Slc18b1, Ackr4, 6030403N03Rik, Gm11544, Ifnb1, Slc33a1, 4930402C16Rik, 1700105P06Rik, Ube4bos1, Rps27rt, Dapl1, Slc26a4,
Abca6, Wnt2, Apol7c, Crygb, Mlana, D13Ertd212e, LOC102631981, Eno1, 4930517O19Rik, Spry3, Hcar1, Shisal2b, A030003K21Rik, Zfp958, Myo1h, Nuak2, Itgb4, Rhov, LOC100504128, Tnnc2, Gm6682, 4833428L15Rik, Tgfbr1, DUSP13, Cox8b,
LOC100505062, Nmbr, Krt36, Clec10a, Klra1, 9230112E08Rik, C77874, Zim1, Crym, Snord116, Cdk1, Neurog2, AI616248, Fabp4, Prss45, Cfh, Pygl, Gm44196, Met, Atp2a1, Zfp760, Mrs2, Rpe65, Krt86, Atp4a,
Gm17762, Dnai1, Tmem98, Tnnt3, Zhx2, Gm11772, Iqgap3, Trf, Flvcr2, 5730403I07Rik, Gp1ba, Ftx, Rgr, Fos, Glrx3, Fam20c, Sp3, 1700012D01Rik, Ywhaz, Mrln, Crygd, Tecta, Gm15886, 1700099I09Rik, Lhx1os,
Krt8, Naa20, Gm19696, Hk2, Dct, Riiad1, Gm14419, 6330525I24Rik, Spa17, Pisd, 4930570G19Rik, D930023I05Rik, Obox6, Cmtm2b, Pea15a, Ppp1r3g, Pik3r5, Tmc6, Thoc1, Thbs4, Hes5, Macir, Iqgap2, 3110001I22RIK, Efhd1,
Slc15a3, Slc7a3, Tmem269, Exoc3l4, Gm19835, Lexis1, Phgdh
